Gene set: Ondansetron
Species: Homo sapiens
Database: Enrichr library LINCS L1000 Chem Pert Consensus Sigs
Set type: genes differentially expressed after treatment with a drug or compound
Resource: https://maayanlab.cloud/sigcom-lincs/#/Download

Up-regulated or higher (244):
ABCC5, ACAA2, ADD3, ADGRL2, AFP, AGTR1, AHSG, AKAP7, AKR7A2, AKR7A3, ALB, ALDOB, ANPEP, AOC1, APOA2, APOLD1, APOM, APRT, AQP3, ARG1, ATP11B, ATP5F1A, ATP5MC3, ATP8B1, AURKA,
AUTS2, B3GNT2, BBOX1, BMPR1A, BRCA1, BSPRY, CAMLG, CBX3, CCNF, CD44, CDC20, CDC42EP3, CDH1, CDKN1B, CETN3, CHL1, CLIC3, COG7, COL1A2, COL3A1, COL6A3, CRABP2, CRISP3, CRYBG1, CRYBG3,
CSE1L, CSRP2, CTR9, CTSV, CX3CL1, CXADR, CYCS, DAXX, DDX3Y, DEFB1, DHFR, DIRAS3, DLC1, DSC1, DSG1, DTL, EAPP, EDNRB, EEF1D, EIF1AY, EML1, ERAP2, EREG, ESRP1, F2RL1,
FABP5, FBXL12, FGF13, FGFR3, FZD6, GATM, GGCT, GINS2, GLDC, GMPS, GOLT1B, GPI, GPM6B, GPX7, GRAMD1C, GTF2I, GUCY1A1, HAL, HAS2, HAT1, HELLS, HERC5, HIP1, HLTF, HMGB2,
HNRNPAB, HOXC6, HSDL2, IARS2, ID1, ID3, ID4, IDE, IMPA2, IMPDH2, INTS13, ITGB1BP1, KDM3A, KDM5D, KIF15, KLF10, KLK5, KLK7, KPNA2, KRAS, KRT1, KRT2, KRT5, LAMP5, LAPTM4B,
LCE2B, LDB2, LRRC17, LSM5, LTF, LY6G6C, MAGT1, MAL, MATN2, MCM2, MCM3AP, MCM4, MCM5, MCM6, MFAP3L, MTF2, MUC16, MYCN, MYL9, NANOG, NETO2, NOTCH1, NPIPB3, NRIP3, NTRK2,
NUDT9, NUSAP1, OASL, OSBPL1A, OXA1L, PAPSS1, PBLD, PBX1, PBX3, PCK1, PCNA, PCOLCE2, PCYOX1, PDE2A, PEBP1, PEX11A, PFKL, PIK3C2B, PLAGL1, PLBD1, PMEL, PNMA1, PODXL, POLG2, PRKCA,
PROM1, PSPC1, PTBP2, PTGER2, PTGER3, PTTG1IP, PUF60, QPRT, RAB11FIP1, RAB25, RAD54B, RASA4, RBBP8, RBM34, RCAN1, RGS4, RMND1, RORA, RPA3, RPL39L, RPS4Y1, RRM1, SDC2, SERPINB4, SFRP1,
SGPP1, SH3YL1, SHLD2, SIRT3, SKP1, SLC19A1, SLC27A2, SLC5A6, SLIRP, SPINK1, SPINK5, SPINT1, SSBP2, STIMATE, SUMO3, SYNJ1, TACSTD2, TAGLN, TARBP1, TBX2, TEK, TGFBR2, TGFBR3, THBD, THY1,
TM4SF1, TMEM38B, TOR1A, TP53I3, TTC3, TYRP1, UBE2G2, UBR7, UGCG, UGDH, USP1, VTCN1, ZNF124, ZNF136, ZNF217, ZNF264, ZNF430, ZNF551, ZNF586

Down-regulated or lower (244):
TMBIM1 MB NR0B1 ELOVL5 COL4A5 ARNT2 CAV1 ARG2 CD86 CFH TGM2 RAD23B SNAP25 MAP3K7CL SERPING1 SOX9 SV2B S100A8 SLC7A11 CAPN2 CD14 COMP ALOX5 CEACAM6 GABARAPL1
ALOX15B TFPI2 ADH1B ALDH1A1 FADS1 PLA2G4C BMP4 IRS2 CYTL1 KRT19 CD55 RELB CXCL10 ADAM8 HBB COX6A2 EIF5A WDR45 METRN LTB CST3 FEZ1 ZFPM2 FUT9 CXCL9
CXCL13 GPX1 CX3CR1 CTSK C1QB CLCN3 PTGDS MMP7 CST4 FTH1 FASN SHTN1 APOD GALNT7 NUAK1 SOD2 G6PD IL6 SREBF1 AIM2 LYZ TMC6 MS4A1 TMSB15A ITGAE
C1QA CFD TMEM132A HOMER3 DNAJB2 GLRX CDK2AP2 TPP1 RAMP1 SLC6A8 ISG20 ADAMDEC1 TNFRSF17 SSX1 HSPB8 NNMT PLAAT3 UCHL1 C1S CLCA1 VEGFA MAOA CHI3L2 KRT17 DKK3
DCAF6 JCHAIN FST CHMP6 WSB1 AMPH PLEK2 STK39 PON3 PMP22 PEA15 TSPAN4 HOPX PDIA4 BEX4 SLN PLD3 MYBPC1 RARRES2 CCNB1 SPINK4 FOXA1 CXCL2 NVL FADS2
TCEAL9 ABHD4 NIT1 WTAP ABCC10 CXCL1 PSAP CD52 DNAJA3 CYB5R2 CAMK2N1 ITGA3 DDIT3 AMIGO2 CSRP1 NKX3-1 GZMK TMEM165 CD163 CCL19 CADPS2 ORMDL2 KIAA0753 SPARCL1 KRT18
HMOX1 HYOU1 AXL STK26 KRT7 IL32 RGCC SPON2 RAB29 RETREG1 TCIM CCDC86 TSPAN13 CP TNNC2 GFAP GJA1 CD46 PRKACB PAGE4 TRIB3 LIMCH1 TBX3 GZMA CPE
KIF1A LMO3 CYB5R1 DOCK4 PLA2G2A POU2AF1 GDF15 PIK3IP1 FADS3 INHBA SPP1 CCN5 SLC38A1 EEF1A2 DMBT1 TPST2 FABP6 AKAP12 ST18 MT3 ABLIM1 SQSTM1 MMP14 MTUS1 PRKAR2B
CDCP1 DRAM1 CHST2 ASNS CXCL8 CLEC2B MICAL2 PLTP IL13RA2 NMU CLDND1 SERPINF1 KCNS3 CNN3 SDF2L1 TCEAL2 FIS1 GCNT3 SYT1 DLG1 MMP11 FN1 SAMD4A TIMP1 COG2
MMP10 CD40 MUC5B CHRDL1 C3 PIP IFI27 WWC3 SLC2A5 ATP1A2 CSTA CNPY3 NUPR1 HMGCS1 DUSP5 C1R VSIG4 SLC1A3 PTPRM
